Organism: Homo sapiens
Source: Harmonizome dataset Tahoe Therapeutics Tahoe 100M Perturbation Atlas
Set type: drug perturbation
Association: gene-drug perturbation associations by differential expression of gene following drug perturbation
Measurement: gene expression by RNA-seq

Increased expression (100):
NRG1 DDX1 NALF1 DPH6 TRIO MSI2 AKAP12 TOP1 GBE1 MACF1 FKBP5 REV3L PLAT KCNIP4 HMGA2 FMN1 LIMCH1 THSD4 BMPR2 MAML2 SEPTIN9 SMURF2 CDH13 PTPRM DNMBP
NAV2 ST6GALNAC3 ATXN1 CADM2 TENM4 PALM2AKAP2 PCBP2 PEAK1 PTPN13 TBC1D8 KLF9 UNC5C AKAP13 CAMK1D SLC35F3 SDK1 CNOT1 SMAD3 MCL1 ITGA1 UBR5 RUNX2 ITPRID2 KCTD3 SRSF1
EXOC4 HNRNPA3 BPNT2 IMMP2L SMAD6 N4BP2L2 TCF12 ITGA2 SLITRK6 CCND3 BICD1 MNAT1 PCBP3 INTS6 UNC5B SENP6 ATRNL1 ENAH ASAP1 ANKRD28 CSNK1D SMYD3 FKBP1A TANC2 DGKH
ZEB1 HIP1 RHOA FNIP1 MTR GMDS ARHGAP9 RBM20 PHC3 GSPT1 VMP1 PPARG CAMSAP2 LAMC1 SECISBP2L NBAS CCNH MMAB SND1 ATXN10 HIVEP2 SMG6 VPS13B ERBIN ADGRG6

Decreased expression (100):
- GAPDH (glyceraldehyde-3-phosphate dehydrogenase)
- IGF2 (insulin like growth factor 2)
- PTMA (prothymosin alpha)
- COL1A1 (collagen type I alpha 1 chain)
- LGR5 (leucine rich repeat containing G protein-coupled receptor 5)
- COL3A1 (collagen type III alpha 1 chain)
- RPL23 (ribosomal protein L23)
- TPT1 (tumor protein, translationally-controlled 1)
- RPS6 (ribosomal protein S6)
- RBMS3 (RNA binding motif single stranded interacting protein 3)
- TCF7L2 (transcription factor 7 like 2)
- TPST1 (tyrosylprotein sulfotransferase 1)
- VIM (vimentin)
- ACTG1 (actin gamma 1)
- RPL19 (ribosomal protein L19)
- RPLP1 (ribosomal protein lateral stalk subunit P1)
- SYT1 (synaptotagmin 1)
- PTPRD (protein tyrosine phosphatase receptor type D)
- RNF213 (ring finger protein 213)
- HIF1A (hypoxia inducible factor 1 subunit alpha)
- RPL35A (ribosomal protein L35a)
- LSAMP (limbic system associated membrane protein)
- EXT1 (exostosin glycosyltransferase 1)
- RPS24 (ribosomal protein S24)
- TMSB10 (thymosin beta 10)
- RPL38 (ribosomal protein L38)
- HSPA5 (heat shock protein family A (Hsp70) member 5)
- MAP1B (microtubule associated protein 1B)
- FNBP1 (formin binding protein 1)
- FRMD4A (FERM domain containing 4A)
- VCL (vinculin)
- NFAT5 (nuclear factor of activated T cells 5)
- NPEPPS (aminopeptidase puromycin sensitive)
- TANC1 (tetratricopeptide repeat, ankyrin repeat and coiled-coil containing 1)
- FAM107B (family with sequence similarity 107 member B)
- AKT3 (AKT serine/threonine kinase 3)
- RPL34 (ribosomal protein L34)
- GNAS (GNAS complex locus)
- RIGI (RNA sensor RIG-I)
- B2M (beta-2-microglobulin)
- SIK2 (salt inducible kinase 2)
- EIF1 (eukaryotic translation initiation factor 1)
- TLE4 (TLE family member 4, transcriptional corepressor)
- LMNA (lamin A/C)
- NDRG1 (N-myc downstream regulated 1)
- IGF1R (insulin like growth factor 1 receptor)
- PLPP1 (phospholipid phosphatase 1)
- NME2 (NME/NM23 nucleoside diphosphate kinase 2)
- GREM2 (gremlin 2, DAN family BMP antagonist)
- TENT5A (terminal nucleotidyltransferase 5A)
- NCAM2 (neural cell adhesion molecule 2)
- RPL26 (ribosomal protein L26)
- CANX (calnexin)
- GLCCI1 (glucocorticoid induced 1)
- KDM3A (lysine demethylase 3A)
- FOXO3 (forkhead box O3)
- SP100 (SP100 nuclear body protein)
- WSB1 (WD repeat and SOCS box containing 1)
- CACNA2D1 (calcium voltage-gated channel auxiliary subunit alpha2delta 1)
- TRIB2 (tribbles pseudokinase 2)
- PKM (pyruvate kinase M1/2)
- RPL32 (ribosomal protein L32)
- RPL36 (ribosomal protein L36)
- WDR45B (WD repeat domain 45B)
- RABGEF1 (RAB guanine nucleotide exchange factor 1)
- NREP (neuronal regeneration related protein)
- MBD5 (methyl-CpG binding domain protein 5)
- RPS19 (ribosomal protein S19)
- HSP90B1 (heat shock protein 90 beta family member 1)
- ACBD3 (acyl-CoA binding domain containing 3)
- RBM25 (RNA binding motif protein 25)
- LINGO2 (leucine rich repeat and Ig domain containing 2)
- RPLP0 (ribosomal protein lateral stalk subunit P0)
- MYO9A (myosin IXA)
- S100A9 (S100 calcium binding protein A9)
- AOPEP (aminopeptidase O (putative))
- RPS23 (ribosomal protein S23)
- PARP14 (poly(ADP-ribose) polymerase family member 14)
- ARF1 (ARF GTPase 1)
- EGR1 (early growth response 1)
- KLHL13 (kelch like family member 13)
- KMT2C (lysine methyltransferase 2C)
- PAN3 (poly(A) specific ribonuclease subunit PAN3)
- DISP1 (dispatched RND transporter family member 1)
- PDE10A (phosphodiesterase 10A)
- RPS21 (ribosomal protein S21)
- RPL17-C18orf32 (RPL17-C18orf32 readthrough)
- NBEA (neurobeachin)
- YWHAZ (tyrosine 3-monooxygenase/tryptophan 5-monooxygenase activation protein zeta)
- RPS29 (ribosomal protein S29)
- BPTF (bromodomain PHD finger transcription factor)
- MBNL2 (muscleblind like splicing regulator 2)
- LOC112694756 (uncharaterized LOC112694756)
- MT2A (metallothionein 2A)
- NUCKS1 (nuclear casein kinase and cyclin dependent kinase substrate 1)
- ATRX (ATRX chromatin remodeler)
- DDX5 (DEAD-box helicase 5)
- ACTN4 (actinin alpha 4)
- GRK5 (G protein-coupled receptor kinase 5)
- TIMP2 (TIMP metallopeptidase inhibitor 2)

Gene list: Clobetasol propionate_CHP-212
Clobetasol propionate perturbation in CHP-212 cell line (Tahoe Therapeutics)
